Organism: Mus musculus
Source: Enrichr library RummaGEO DrugPerturbations 2025
Set type: genes differentially expressed after treatment with a drug or compound
Resource: https://rummageo.com/

Up-regulated or higher (6):
Zyx Or4k5 Crct1 Sod2 Herc6 Il1b

Down-regulated or lower (6):
- Or5i1 (olfactory receptor family 5 subfamily I member 1)
- Cx3cr1 (C-X3-C motif chemokine receptor 1)
- Unc5b (unc-5 netrin receptor B)
- Atp6v0d2 (ATPase, H+ transporting, lysosomal V0 subunit D2)
- Mmp12 (matrix metallopeptidase 12)
- Fabp4 (fatty acid binding protein 4, adipocyte)

Gene list: GSE146865,GSE146866 1 V 3 SARACATINIB MOUSE
Study: GSE146865, GSE146866
